# Wild-Type Fvb Nj Polyadenylated GSE55790 1

Organism: Mus musculus
Source: Enrichr library RNAseq Automatic GEO Signatures Mouse
Set type: genes differentially expressed between conditions of a GEO RNA-seq study

Up-regulated or higher (250):
Uba1, Vps8, Pck1, Iqgap3, Slc16a3, Egln3, Ppm1l, Fndc1, Limch1, Dhx16, Gask1a, Gdf15, Fam184a, Pex1, Baiap2l1, Snai1, Man1a, Gm26956, Cd44, Adamtsl3, Ppfia1, Rasgrf1, Nr4a3, Urb1, Sall1,
Ythdf3, Ccdc88b, Akap11, Corin, Hic1, Col11a2, Cnnm4, Smoc2, Gm3362, Pi16, Dclk1, Abcc10, Mfge8, Klc1, Eng, Enah, Gpr153, Fam168b, Panx1, Galnt7, Best3, Esyt2, Alg9, Klf11, Nup62,
Itpr2, Dct, Ripor3, Ints3, Ermp1, Cmklr1, Ddx31, Fnip2, Rdh12, Tdg-ps, Epc1, Spr-ps1, BC005561, Tmem171, Map2, Srrt, Serpina10, Duox1, Hivep2, Adamtsl2, Frzb, Gfpt2, Zfp800, Inhba, Kif14,
Bard1, Thy1, Creld1, Itpr1, Ccne2, Ppt2, Dgkh, Kdm6a, Cep85, Krit1, Ern1, Adgrb3, Tenm4, Ube2j1, Arid5a, Ppargc1a, Rpl19-ps12, Pde7a, Ptprk, Sox18, Gm20517, Tubb6, Zswim3, Ror2, Heatr1,
Antxr1, Rflna, Slk, Myh7b, Cpap, She, Gm6264, Kcnn3, Amt, Slc7a1, Trmt44, Acin1, Lrrc49, Sik3, Magi2, Pcdhga12, Lims2, Arhgap11a, Ap3b1, Zbtb21, Sowahc, Clasrp, Lsp1, Tnc, Klhl9,
Adgrb2, Cdk16, Fam229b, Hyou1, Supt6, Cyyr1, Sfi1, Pkd2, Pbdc1, Fndc3b, Lama3, Col27a1, P3h2, 4930486L24Rik, Ocstamp, Scml4, Thada, Lpin2, Gna15, Myh10, Mamdc4, Sp1, Birc5, Usp31, Por,
Ccdc93, Ado, Rbm14, Cd55, Ints10, Fam13a, Rnf111, Rab15, BC067074, Phaf1, Utp14a, Ccdc71l, Ldlrad3, Epha4, Ddi2, Mdk, Rfx1, Kat6b, Ddx3x, Asns, Rtn4rl2, 9530068E07Rik, Vegfa, Gm26992, A430033K04Rik,
Slit2, Mipol1, Kif7, Gpc6, Miga2, Cnnm2, Incenp, Lrrn2, Rttn, Edn3, Alpk3, Eml4, Tmem82, Nop2, Zfp407, Thrap3, Pde8a, Cpeb4, Mapk1ip1l, Marchf3, Ift172, Gm44911, Irs1, Rnf225, Rad1,
Piwil2, Zcchc4, Slc9a7, Kcnc3, Zkscan5, Nrk, Itm2a, Zfp281, Lsamp, C1qtnf5, Cep95, Ehd4, Mfap5, Atg16l2, Col14a1, Mpdz, Egr3, Cspg5, Safb, Tmem240, Eif2s3x, Ralgps1, Slc52a3, Adcy6, Kdm5c,
Noct, Eeig1, Adam19, Ddx52, Abi3, Qtrt2, Bnc2, Bbs1, Gpr35, Uso1, Safb2, Vcan, Itgb3, Ctnnal1, Endod1, Slc66a3, Ptgfrn, Rasgrp2, Tcf15, Ltbp4, Tshb, Pdzrn3, Calhm2, Col6a3, Snx16

Down-regulated or lower (250):
Stc2 Nat8f1 Fcgrt Abhd6 Acot7 Hmgcl Wdsub1 Ctso Dpp3 Lilrb4b Abcb1b Dcun1d4 Gm28778 Dipk1b C7 Cdkn2d Gpd1 Gm16581 Lyz2 Ino80c Cd52 Mrpl43 Abca6 Ccng1 Snapin
Klhdc7a Oxnad1 Eci1 Sfrp1 Gnal Vamp5 Serping1 Bscl2 9030612E09Rik Col6a5 Mrpl12 Gm43743 Tnfsf13b Qtman Lamc3 Glt8d2 Spata7 Agpat2 Gm14494 Idh1 Penk Myoc Tox Rbm3 Dnai1
Mrps7 Ntpcr Hint2 Nme6 Ccdc32 Galm Inmt Snai3 Psmb10 Sfrp5 Kdm5d Hsd17b8 Gpr75 Sh3rf2 Cradd Eef1akmt1 Hdac3 Dffa Isoc1 Aph1a Cidea Extl2 Cndp2 Ace Sdhaf1
Dcn Stom Tpmt Lrrn4 Chrm2 Endou Pex19 Rac2 Hemk1 Nt5c3b Tcea3 C1qtnf12 Cyc1 Rab40b Smim5 Tmem50a Nfkbie Efemp1 Ube2e1 Nkiras2 Actr3b Dek Lamtor1 C1qa Ptgr3
Ubac1 Zranb3 Cpped1 Cyb5d2 Smim19 Entpd5 Gm10643 Lipt1 Hsd11b1 Mtus1 Coq8a Poll Ube2d-ps Stard3 Vps26c Ramacl Ptpn3 Rom1 Tmem192 Stk25 Slc48a1 Prxl2b Mrpl58 Sdr39u1 Ldaf1
Mrps24 Dynll2 Pin1 Popdc2 Taco1 G6pc3 Bhlhe41 Ifi205 Col6a6 Naprt Apobec2 Rps23-ps1 Dazap2 Bmf Cyp2j6 Fign Dynlt1a Pkia Nelfb Il10rb Ube2r2 Syngr1 Rps14 Map2k6 Stam2
Ppcdc Plekha2 Cbr1 Pik3r3 Pih1d1 Agmo Dhrs7c Apod Arl2bp Pdhx Eif2s3y Slc25a35 Fam3a Stx8 AI413582 Uty Cep78 Asb18 Pecr Polr1e Gm6644 Sharpin Mbip F2rl3 Babam1
Nudt22 Ankrd1 Pdlim4 Rgs17 Alad Plac9 Adh5 Thtpa Hpgds Sp4 Atp5mc1 Fam131c Higd2a Crhr2 Kbtbd4 Phf7 Ak3 Kcnj5 Mvd Pde6d Tmx2 Cav3 Desi1 Tmem203 Osbp
Foxred1 Vmac Helb Ankrd63 Ifngr2 Umad1 Dpep1 Asnsd1 Ncbp2as2 Cd82 Tbc1d14 Igfbp6 Acaa2 Cyb5rl Dync2i1 Grb2 C4b Acp2 Ptpn18 1110065P20Rik Oxld1 Pcbp2 Mapre2 Inip Tk2
Tyrobp Hjv Slc25a20 Pithd1 Fah Gm38393 Gadd45a Dcaf4 Acy1 Pirb RP23-328F3.4 Tmem222 Oprd1 Rnase4 Tcap Cd59a Lvrn Slit3 Gstt2 Dennd1b Dhodh Blvrb Zdhhc12 Uba5 Stum

Study: GSE55790
